Gene set: LJP006 PC3 24H-GSK-2126458-0.12
Species: Homo sapiens
Database: Enrichr library LINCS L1000 Chem Pert
Set type: genes differentially expressed after treatment with a drug or compound
Resource: https://clue.io/

Up-regulated or higher (178):
ABCC3, ACSF2, ADGRG6, ADIRF, AGR2, AHR, AKR1C3, AMIGO2, AMOTL2, ANK3, ANXA1, ANXA4, AOX1, ATP6V1D, ATP9A, BASP1, BCAM, BHLHE41, BSG, CALCOCO1, CAMLG, CAV2, CCL19, CCN1, CCN2,
CCNG2, CD55, CD59, CDIPT, CDKN1B, CDKN2A, CEACAM6, CFI, CHN2, CLIC5, COX7C, CP, CRIM1, CSGALNACT1, CTDSPL, CTSA, CTSH, CTSO, DCN, DEPP1, DNAJC12, DUSP4, EFEMP2, EFNA1, EPAS1,
ERBB2, ERBB3, ETV1, FABP4, FAM8A1, FEZ2, FLRT3, FOXO4, FUCA1, FXYD3, GABARAPL1, GAS1, GATA3, GOLGA8H, GPX3, GSN, GSTM2, H1-2, H2AC6, H2BC5, HACD1, HBP1, HLA-E, HPGD, HSD17B11,
IDS, IFI27, IGBP1, IGF2BP3, IGFBP7, IKZF1, INPP4B, IRS1, IRS2, ITGAV, ITGB5, ITIH5, JUP, KRT17, KRT18, KRT19, KRT23, KRT8, KYNU, LAMB2, LAMP2, LEPR, LEPROT, LGALS3, LGALS8,
LXN, LY75, MACROH2A1, MAN1C1, MEF2C, MET, MGP, MLPH, MTUS1, MVP, MXRA7, MYL9, N4BP2L1, NEAT1, NEDD9, NET1, NOP53, NR4A2, NT5E, OGT, PBXIP1, PDGFC, PDGFD, PDLIM5, PERP,
PLEKHA5, PLS3, PLSCR4, PNRC1, POLR1D, PRSS23, QPCT, RABGAP1L, RASGRP1, RBKS, RGL1, RGS5, RND3, RSRP1, RTN2, S100P, SAT1, SELENOP, SERPINB1, SERPINB6, SH3BGRL, SLC12A2, SLC25A6, SLC38A2, SMAD3,
SNHG32, SOX4, SPRY1, SSBP2, ST6GALNAC2, STON1, SULT1A1, TAX1BP1, TFAP2A, TFF1, TFPI, TIMP1, TIPARP, TM4SF1, TMEM59, TMPRSS3, TNFRSF21, TNS3, TPP1, TRIB1, TSPAN8, TXNIP, VNN1, VWF, WDR45,
XIST, YIPF6, YPEL5

Down-regulated or lower (113):
- MELK (maternal embryonic leucine zipper kinase)
- DONSON (DNA replication fork stabilization factor DONSON)
- TIPIN (TIMELESS interacting protein)
- SLC43A3 (solute carrier family 43 member 3)
- TNC (tenascin C)
- DDX39A (DExD-box helicase 39A)
- CDC6 (cell division cycle 6)
- H2AZ1 (H2A.Z variant histone 1)
- ODC1 (ornithine decarboxylase 1)
- RANBP1 (RAN binding protein 1)
- CCNE2 (cyclin E2)
- HAT1 (histone acetyltransferase 1)
- AGPAT5 (1-acylglycerol-3-phosphate O-acyltransferase 5)
- H2AX (H2A.X variant histone)
- DSCC1 (DNA replication and sister chromatid cohesion 1)
- TUBG1 (tubulin gamma 1)
- ATAD2 (ATPase family AAA domain containing 2)
- RAD51 (RAD51 recombinase)
- DBI (diazepam binding inhibitor, acyl-CoA binding protein)
- RFC5 (replication factor C subunit 5)
- CDC45 (cell division cycle 45)
- RFC3 (replication factor C subunit 3)
- MLLT11 (MLLT11 transcription factor 7 cofactor)
- COTL1 (coactosin like F-actin binding protein 1)
- FADS1 (fatty acid desaturase 1)
- BNIP3 (BCL2 interacting protein 3)
- UCHL1 (ubiquitin C-terminal hydrolase L1)
- PBK (PDZ binding kinase)
- ZWINT (ZW10 interacting kinetochore protein)
- MCM2 (minichromosome maintenance complex component 2)
- MCM7 (minichromosome maintenance complex component 7)
- MCM6 (minichromosome maintenance complex component 6)
- CDC7 (cell division cycle 7)
- C1QBP (complement C1q binding protein)
- GINS2 (GINS complex subunit 2)
- GINS3 (GINS complex subunit 3)
- GINS1 (GINS complex subunit 1)
- MAD2L1 (mitotic arrest deficient 2 like 1)
- SKP2 (S-phase kinase associated protein 2)
- ASF1B (anti-silencing function 1B histone chaperone)
- SUB1 (SUB1 regulator of transcription)
- CDC25A (cell division cycle 25A)
- INSIG1 (insulin induced gene 1)
- RRM2 (ribonucleotide reductase regulatory subunit M2)
- SCARB1 (scavenger receptor class B member 1)
- AK4 (adenylate kinase 4)
- NOP56 (NOP56 ribonucleoprotein)
- PAICS (phosphoribosylaminoimidazole carboxylase and phosphoribosylaminoimidazolesuccinocarboxamide synthase)
- TYMS (thymidylate synthetase)
- POLE3 (DNA polymerase epsilon 3, accessory subunit)
- OAT (ornithine aminotransferase)
- LIG1 (DNA ligase 1)
- HSPA14 (heat shock protein family A (Hsp70) member 14)
- SRM (spermidine synthase)
- MTHFD2 (methylenetetrahydrofolate dehydrogenase (NADP+ dependent) 2, methenyltetrahydrofolate cyclohydrolase)
- POLA2 (DNA polymerase alpha 2, accessory subunit)
- TFRC (transferrin receptor)
- RRS1 (regulator of ribosome synthesis 1)
- ASCL1 (achaete-scute family bHLH transcription factor 1)
- PRC1 (protein regulator of cytokinesis 1)
- MCM10 (minichromosome maintenance 10 replication initiation factor)
- TK1 (thymidine kinase 1)
- RFC2 (replication factor C subunit 2)
- RRM1 (ribonucleotide reductase catalytic subunit M1)
- TFDP1 (transcription factor Dp-1)
- DTL (denticleless E3 ubiquitin protein ligase adapter)
- LMNB2 (lamin B2)
- RMI1 (RecQ mediated genome instability 1)
- YWHAH (tyrosine 3-monooxygenase/tryptophan 5-monooxygenase activation protein eta)
- FANCI (FA complementation group I)
- FEN1 (flap structure-specific endonuclease 1)
- MAPKAPK3 (MAPK activated protein kinase 3)
- P4HA2 (prolyl 4-hydroxylase subunit alpha 2)
- MMP12 (matrix metallopeptidase 12)
- SNRNP25 (small nuclear ribonucleoprotein U11/U12 subunit 25)
- LMNB1 (lamin B1)
- TMPO (thymopoietin)
- DBF4 (DBF4-CDC7 kinase regulatory subunit)
- PCNA (proliferating cell nuclear antigen)
- CIT (citron rho-interacting serine/threonine kinase)
- MCM4 (minichromosome maintenance complex component 4)
- SNRPD1 (small nuclear ribonucleoprotein D1 polypeptide)
- GPI (glucose-6-phosphate isomerase)
- ELOVL6 (ELOVL fatty acid elongase 6)
- EIF5A (eukaryotic translation initiation factor 5A)
- CDK2 (cyclin dependent kinase 2)
- EZH2 (enhancer of zeste 2 polycomb repressive complex 2 subunit)
- SNRPA1 (small nuclear ribonucleoprotein polypeptide A')
- MYBL2 (MYB proto-oncogene like 2)
- CCNA2 (cyclin A2)
- MCM3 (minichromosome maintenance complex component 3)
- TRIP13 (thyroid hormone receptor interactor 13)
- RFC4 (replication factor C subunit 4)
- BRCA1 (BRCA1 DNA repair associated)
- HNRNPD (heterogeneous nuclear ribonucleoprotein D)
- DDIT4 (DNA damage inducible transcript 4)
- GAL (galanin and GMAP prepropeptide)
- FABP5 (fatty acid binding protein 5)
- MCM5 (minichromosome maintenance complex component 5)
- CALML3 (calmodulin like 3)
- SCD (stearoyl-CoA desaturase)
- CENPU (centromere protein U)
- SMC2 (structural maintenance of chromosomes 2)
- POLE2 (DNA polymerase epsilon 2, accessory subunit)
- LSM4 (LSM4 homolog, U6 small nuclear RNA and mRNA degradation associated)
- AK1 (adenylate kinase 1)
- EXO1 (exonuclease 1)
- CACYBP (calcyclin binding protein)
- LRP4 (LDL receptor related protein 4)
- TIMELESS (timeless circadian regulator)
- VRK1 (VRK serine/threonine kinase 1)
- SUV39H1 (SUV39H1 histone lysine methyltransferase)
- HNRNPAB (heterogeneous nuclear ribonucleoprotein A/B)
